Organism: Homo sapiens
Source: Enrichr library LINCS L1000 Chem Pert
Set type: genes differentially expressed after treatment with a drug or compound
Resource: https://clue.io/

Up-regulated or higher (56):
GPRASP3, AKAP1, B4GALT7, CALCRL, ANGEL2, HADHB, DKFZP434A062, ZZEF1, GH1, ZNHIT3, ZNF862, LGR4, ZNF79, AURKA, ASMT, CBLB, ZNF646, ZNF839, ZNF91, ZZZ3, ANGPT2, ZNHIT2, ZPBP, ZNF93, ZNHIT6,
POLR1HASP, CORT, GABBR2, ZNF821, EHD1, ZYX, BTBD7, ZNF783, DISC1, LINC00472, AMDHD2, CYP2A7, ZNRF4, ZNHIT1, ZNF84, CARHSP1, PTK2B, LGI2, ACYP2, CYLD, SEC23A, KAT7, DECR2, IGFBP1, ZRSR2,
ZP2, MSX1, ZSCAN16, ZSCAN12, KDM3A, ZNF83

Down-regulated or lower (34):
- ACAD8 (acyl-CoA dehydrogenase family member 8)
- ANK2 (ankyrin 2)
- APMAP (adipocyte plasma membrane associated protein)
- ATP2B2 (ATPase plasma membrane Ca2+ transporting 2)
- CCKBR (cholecystokinin B receptor)
- CCZ1 (CCZ1 vacuolar protein trafficking and biogenesis associated)
- CD4 (CD4 molecule)
- CDC14B (cell division cycle 14B)
- CHRNB3 (cholinergic receptor nicotinic beta 3 subunit)
- CLU (clusterin)
- COL11A1 (collagen type XI alpha 1 chain)
- DOCK6 (dedicator of cytokinesis 6)
- ENPP1 (ectonucleotide pyrophosphatase/phosphodiesterase 1)
- EYA2 (EYA transcriptional coactivator and phosphatase 2)
- FTH1P5 (ferritin heavy chain 1 pseudogene 5)
- G6PC2 (glucose-6-phosphatase catalytic subunit 2)
- HDGFL3 (HDGF like 3)
- HLA-DRA (major histocompatibility complex, class II, DR alpha)
- HRH3 (histamine receptor H3)
- HTT (huntingtin)
- IDH2 (isocitrate dehydrogenase (NADP(+)) 2)
- LMF2 (lipase maturation factor 2)
- LOX (lysyl oxidase)
- MAN2B1 (mannosidase alpha class 2B member 1)
- MAP7D1 (MAP7 domain containing 1)
- NPR2 (natriuretic peptide receptor 2)
- OR7C1 (olfactory receptor family 7 subfamily C member 1)
- PAGR1 (PAXIP1 associated glutamate rich protein 1)
- PLEKHH3 (pleckstrin homology, MyTH4 and FERM domain containing H3)
- PPP2R5A (protein phosphatase 2 regulatory subunit B'alpha)
- RENBP (renin binding protein)
- TMEM230 (transmembrane protein 230)
- ZSCAN5A (zinc finger and SCAN domain containing 5A)
- ZSWIM1 (zinc finger SWIM-type containing 1)

Gene list: CPC007 A375 24H-psh 024-10.0
